Set: Characterization Auditory Nerve Versican GSE122045 1
Species: Mus musculus
Database: Enrichr library RNAseq Automatic GEO Signatures Mouse
Study: GSE122045
Set type: genes differentially expressed between conditions of a GEO RNA-seq study

Up-regulated or higher (250):
6820431F20Rik, A2m, A930033H14Rik, Abcc3, Abi3bp, Ackr4, Adat2, Agbl4, AI429214, Alox12, Alpk2, Anxa1, Aox2, Ap3m2, Hap1, Apoa4, Apol7b, Aqp1, Arhgap8, Arhgef16, Arpp21, Atp1a4, BC002163, BC030500, Bid,
Bmal1, Bpifc, Ca12, Ca7, Ccdc9b, Ccnl2, Cd3e, Cdc50b, Cdca7l, Cdhr18, Cdhr3, Cdk5rap1, Ceacam10, Cfap206, Chsy3, Cldn4, Clip4, Cnr1, Cpne4, Crhbp, Crip1, Crym, Ctse, Dcstamp, Dio2,
Dlk2, Duoxa1, Dynlt1b, Egln3, Ehf, Eif3j2, Elmod1, Elobl, Emilin3, Eno1b, Epyc, Exd1, Fam184b, Fank1, Faxdc2, Fbln2, Fbxl9, Fggy, Fhit, Fscn2, Fut2, Galntl6, Gbp2b, Gdpd3, Gfi1b,
Glo1, Glo1-ps, Gm10167, Gm10340, Gm10406, Gm10409, Gm11677, Gm12191, Gm12247, Gm12663, Gm13123, GM13225, Gm13456, Gm13841, Gm14567, Gm15442, Gm21092, Gm21596, Gm21983, Gm2427, Gm2568, Gm26620, Gm28438, Gm29718, Gm2974,
Gm3002, Gm3020, Gm31532, Gm3317, Gm3373, Gm3383, Gm3411, Gm3555, Gm3558, Gm3629, Gm37095, Gm3739, Gm44629, Gm5874, Gm5900, Gm6123, Gm6257, Gm6685, Gm6969, Gm7334, Gm8116, Gm8210, Gm8276, Gm8281, Gm8407,
Gm8494, Gm8730, Gm8797, Gm9246, Gm9625, Gm9923, Gpd1l, Gstp2, Hmga1b, Hsd17b14, Hspb7, Ibsp, Iglc3, Igsf23, Il3ra, Il4ra, Ildr1, Ins2, Jrk, Kcnf1, Kcnj15, Kcnk12, Krt19, Lad1, Lamtor3l,
Lgr6, Lhx1, Lhx5, Tbx1, Lmod1, Lnx1, Lrrc10b, Ltbp2, Ltbp4, Lypd3, Mamdc2, Mapk15, Marveld2, Masp2, Matn2, Mc4r, Mctp1, Mfap2, Mfap4, Muc15, Nnt, Noct, Npas2, Olfml2b, Pak6,
Panx3, Pcdhb6, Pcdhb7, Pcna-ps2, Pde2a, Pde9a, Pkd2l1, Pla2g4e, Plekhn1, Pnma8a, Ppbp, Ppt1, Psapl1, Ptchd4, Rab27b, Rbm24, Rex2, Riok3, Rnf26rt, RP23-179K7.3, RP23-74O12.8, Rpl15-ps2, Rpl15-ps6, Rpl17-ps10, Rpl3-ps1,
Rpl30-ps10, Rps13-ps1, Rtraf-ps, Rwdd3, S100a3, Samd8, Serinc2, Serpina3n, Serpinb2, Sgip1, Sh3tc2, Slc10a6, Slc17a5, Slc25a41, Slc25a48, Slc38a6, Slc44a3, Slc4a11, Slc6a4, Spink5, Spink8, Spp2, Sprr1a, Stard13, Syt17,
Tdg-ps, Tdg-ps2, Tedc1, Tekt1, Tent2-ps1, Tescl, Tg, Tgfbr2, Ticrr, Tifa, Tincr, Tirap, Tjp3, Tlr5, Tma7-ps, Tmprss4, Tomm20l, Trim54, Trp63, Ubiad1, Unc5cl, Xaf1, Zc3h6, Zfp264, Zfp992

Down-regulated or lower (249):
1700030C10Rik, 5730507C01Rik, 9030624G23Rik, 9330159F19Rik, Acot11, Acsbg1, Acvr1c, Adam19, Adamts12, Adamts4, Adcyap1r1, Adgrf4, Adora2b, AI607873, Ak4, Angptl2, Ankrd33b, Apln, Apobec1, Aqp4, Arhgdig, Arhgef19, Arsg, Bag3, Bfsp2,
Bmf, Btg3, C1qtnf2, C5ar2, Cacng8, Cbln4, Cbs, Ccdc42, Ccdc61, Cd209f, Cd59a, Cela1, Cers1, Cfap96, Cfh, Ciart, Cilp, Cisd2, Cntf, Coil, Col28a1, Copa, Cripto, Cyb561d2, Cys1,
D830030K20Rik, Dbp, Dbx2, Dctn5, Dkk2, Dleu7, Dnai7, Drd1, Efnb3, Eif3j1, En2, Eno1, Entpd4b, Hlf, Eps8l1, Eqtn, Ermn, Etnk2, Fbl-ps2, Fmo2, Fndc8, Fzd6, Gabra1, Gabrb1, Garem2,
Gcnt1, Gdpd2, Gja1, Glb1, Gm10684, Gm13835, Gm14295, Gm14405, Gm14419, Gm15446, Gm15526, Gm16147, Gm16503, Gm16867, Gm18190, Gm20482, Gm21451, Gm21748, GM21860, Gm2237, Gm28042, Gm3248, Gm3468, Gm3512, Gm3696,
Gm43664, Gm43941, Gm7233, Gm7506, Gm8024, Gm8094, Gm8104, Gm8113, Gm9574, Gpr17, Gria1, Guca1b, H2-M3, H2bc6, H3c14, Hapln2, Hmgb1-ps8, Hnmt, Hopx, Hoxd1, Ide, Ifit3, Ighm, Igsf1, Iigp1,
Irgm2, Ivd, Jmjd7, Kcnk13, Khsrp, Kit, Klhl42, Kpna2, Krabd5, Krt28, Lrrc2, Lxn, Lyrm7, Map7, Miip, Mlh1, Mmd2, Mobp, Msx1, Mtdh, Myrf, Nccrp1, Necab3, Nkx2-9, Nlrp5-ps,
Nme6, Nphp4, Nt5e, Ntsr2, Oasl2, Oscar, Pacs2, Pcdhb9, Pcp4l1, Pdzd7, Penk, Per2, Pin4-ps, Pnp2, Poc1a, Polh, Ppp1r14a, Ppp1r14c, Psd2, Ptgs2, Ptpn3, Ptprz1, Pts, Pttg1, Rab37,
Ramacl, Rasgef1a, Rasl11b, Rnf112, Rnf182, RP24-77E13.10, RP24-77E13.4, Rpl15-ps3, Rpl29, Rpl30, Rpl34, Rplp0, Rps13, Rps13-ps2, Rps15a, Rxfp3, S1pr5, Samd11, Sc5d, Shcbp1l, Slc12a5, Slc14a1, Slc16a9, Slc1a2, Slc25a18,
Slc29a4, Slc2a5, Slc6a11, Slc6a5, Slc6a9, Slc7a10, Slfn8, Smyd1, Snx31, Sod3, Spag1, Spry4, St6gal2, Stac2, Stk32a, Tcap, Tdg, Tgfbr3l, Tgm7, Tlx1, Tlx3, Tmem132b, Tmem254, Trank1, Trim16,
Trub1, Tspan2, Tubb2b, Tubb6, Uchl1, Uqcc6, Vamp2, Vcan, Vip, Vmn2r29, Vmn2r30, Vwa1, Wnt3, Xlr4b, Zfp101, Zfp273, Zfp433, Zfp772, Zfp951, Zfp979, Zfp982, Zfp984, Zfp986, Zfp991
